Organism: Homo sapiens
Source: Harmonizome dataset NIBR DRUG-seq U2OS MoA Box Gene Expression Profiles
Set type: drug perturbation
Association: gene-drug perturbation associations by differential expression of gene following drug perturbation
Measurement: gene expression by RNA-seq

Increased expression (6):
- RNASEK (ribonuclease K)
- PSMB2 (proteasome 20S subunit beta 2)
- SYNJ2BP-COX16 (SYNJ2BP-COX16 readthrough)
- NONO (non-POU domain containing octamer binding)
- PPM1F (protein phosphatase, Mg2+/Mn2+ dependent 1F)
- ARF6 (ARF GTPase 6)

Decreased expression (4):
- POLR1A (RNA polymerase I subunit A)
- ZNF740 (zinc finger protein 740)
- PLIN2 (perilipin 2)
- YIPF1 (Yip1 domain family member 1)

Gene set: AE-34-SK19_10uM
Dose=10uM, 3-{[(5-Chloro-3-methyl-1-benzothien-2-yl)sulfonyl]amino}benzoic acid, 6-Phosphofructo-2-Kinase/Fructose-2,6-Biphosphatase 3 (PFKFB3) Inhibitors targeting PFKFB3, PFKFB4 (Novartis, 56941306)
Link: https://pubchem.ncbi.nlm.nih.gov/compound/56941306
